# Cell-essential genes in NCI-H2122

Organism: Homo sapiens
Source: BioGRID ORCS
Library: Avana (CRISPRn, knockout, Cas9)
Format: Pool, negative selection
Genes scored: 17670
Analysis: CERES
Hit criterion: Score.2 (FDR) < 0.05
Study: Meyers RM (2017), PMID 29083409

To identify gene hits at an FDR < 0.05, ORCS estimated FDRs for the CERES Avana dataset using customized gold-standard positive and negative sets of genes. The custom positive set included genes essential in at least 90% of cell lines in both the CERES Avana dataset (PMID:29083409) and the 10 lines included in Bertomeu et al. (PMID:29038160). The custom negative set included genes essential in zero cell lines from one of the two datasets and in <=10% of the other dataset.

Hits (1894):
RAN, MYC, POLR2L, BUB3, WEE1, TBC1D3C, KIF11, TXNL4A, AIRIM, RPL4, SS18L2, EEF2, RPS20, RPL37, CDCA8, H3C15, PSMB6, SARS1, PSMB3, UTP4, CENPW, SNRPD1, POLR2J, HAUS1, RPL12,
RPL23, LSM2, MED30, CDC123, PSMA3, RPS3, NCBP2, COPB1, RPL9, NUP43, NIP7, RNPC3, EIF2S1, WDR43, GINS2, POLR2I, DPAGT1, RUVBL1, PSMA1, RPS13, PSMD7, POP5, FAU, FARSB, ZMAT2,
YRDC, POLR1C, CDC45, CTCF, VCP, DONSON, WDR82, KPNB1, CDC27, POLR3B, TOP2A, DYNLRB1, POLR3K, CDK1, DBR1, SNRPA1, DTYMK, SNRNP200, ESPL1, DDB1, SF3A1, RACK1, RPS15A, ATP6V0C, SNAPC3,
HNRNPK, PUF60, SRSF2, RPL32, RRM2, XRCC6, COPG1, YARS1, PHF5A, BUD31, SPC24, RNGTT, RPL24, CHAF1B, RPS8, ANKLE2, SOD1, RPL19, DHX37, RPS29, AFG2B, VPS25, THAP1, WBP11, RBM22,
CCT3, NCAPG, PAFAH1B1, INTS11, SF1, RRM1, RPS6, SNRPE, CDC16, PRPF8, ORC6, TARS1, DUT, RPS11, DHPS, PCBP2, COPS6, RPL27, MASTL, PSMD14, RPAIN, CDC5L, PRPF19, RPL18, CPSF4,
PCF11, AARS1, RPLP0, COG3, SNRPB, PRPF38B, POLE2, DAD1, TINF2, WDR75, POLD3, SNAPC1, MTBP, PSMA6, RPS9, PRPF38A, RFC3, EXOSC8, NUP93, LUC7L3, PSMA5, RPS28, GUK1, HSPA9, CDK7,
CHMP6, GEMIN5, MAK16, DNAJC9, POLR3A, NOP58, ELOB, RPL5, RABGGTB, ALG11, CLNS1A, PFDN2, SFPQ, PCNA, NARS1, CDC20, SF3B5, DARS1, BIRC5, NACA, POLR2A, WDR74, RPA2, RPL17, COPA,
TRMT112, POLR2B, SYS1, RSL24D1, PSMA7, NUDT21, ARCN1, RPL3, GPN1, TCP1, SEC61A1, DDX56, POLR3H, TBC1D3H, ATP1A1, HSPE1, SNRPF, GNL2, NEDD1, ETF1, ANAPC11, PSMD6, CCT4, HEATR1, RPL14,
ACTL6A, FCF1, SF3B4, XPO1, SAP30BP, POLR2D, PRELID1, COPB2, GTF2B, MIS18BP1, XAB2, DYNC1H1, URB1, SBDS, SLC7A6OS, WNK1, MDN1, KANSL3, UTP15, VARS1, DDX10, NOL10, SEC13, MCM5, TXN,
CCND1, ST20-MTHFS, KARS1, EIF3E, TONSL, SMU1, NIFK, SUPT6H, SRSF7, PSMA2, UBL5, RCC1, MARS1, DTL, SMC2, THOC1, POLR2H, LRR1, MED11, POLR2E, POLR1A, RPS25, PPWD1, SNRPD2, CAPZB,
DDX41, SNAPC5, RPP21, MED4, RAD21, ALDOA, CDC7, CPSF1, NDC80, EIF3G, RACGAP1, BCL2L1, RPLP2, SLC39A7, RAD9A, SMC4, DHX8, EXOSC4, TUBB, TFRC, NELFB, ECT2, ADSL, CLTC, ATP6V1G1,
TANGO6, PRIM1, RPL6, PPP1R2, SF3B1, CKAP5, NOC3L, U2AF2, POLR2C, NOP56, TRIAP1, RPN1, EXOSC10, CENATAC, RPL11, WDR12, LTO1, PCBP1, RPS3A, CDC23, MMS22L, ZNHIT2, ATP6V0B, CIAO3, RPL8,
PSMB4, RPS18, PLK1, SNRNP25, PRPF31, TSR1, DDX49, SRSF3, GTF3A, ATP2A2, H2BC11, TIMM10, SMARCB1, PMPCB, KRI1, SAE1, PSMD4, ESF1, RPS24, GINS3, ALG2, VHL, ATP6V1B2, RPL31, WDR18,
EIF1AD, SF3B3, QARS1, DHDDS, EIF4A1, NCAPG2, SDE2, ZPR1, AURKB, PAXBP1, WDR77, HYOU1, RMP64, TMED7, RPL10A, PSMG4, SCFD1, DHX33, ATP6V1F, ANAPC2, UBE2M, DDX47, PFDN1, ARL2, RPL7,
OSGEP, PDCD2, TAF6, SMG1, POLE, POLR2K, CHD4, RPA1, PDRG1, SCAP, SRBD1, NUS1, SUPT5H, FBL, PAK1IP1, GSPT1, PSMA4, DNAJC17, DYNC1I2, COPS5, YJU2, TNPO3, ATP6V1A, RPL13, PELP1,
INTS3, TRAPPC3, SLU7, RPL27A, EEF1G, RPL7A, YKT6, NOL6, TTC27, NCBP1, HNRNPC, SPOUT1, NOP2, PMPCA, PFDN6, LYRM4, GPN2, TUBGCP2, NMD3, CRCP, POLR2G, SNU13, PSMC5, CENPN, RBM25,
UPF1, LSM7, PAM16, CDT1, RPS16, RPL36, SSRP1, PSMG3, EXOSC6, H3C13, INTS6, TIMELESS, RBM8A, SSU72, CRNKL1, ISCU, ARF4, EIF3CL, TRNT1, YARS2, RPL18A, ERH, NAA15, EBNA1BP2, CDC6,
DDX55, INTS9, CNOT3, CSTF3, PSMB5, SRFBP1, MCM2, IK, PSMD3, CDAN1, FIP1L1, UBTF, BYSL, CHEK1, NXF1, PMF1, MED8, SMC3, NCAPD3, WDR46, RPL35, RPE, PYROXD1, MRPL21, UBA2,
CUL1, UBE2D3, EIF3H, TRRAP, EIF3M, SNRPG, ZNF407, NUF2, TRAPPC1, PSMD13, SNAPC2, CDK9, EIF5, TUBG1, PRELID3B, SNRNP27, CHERP, POLR3F, RPS27A, GTPBP4, CFAP298, RPAP1, UTP3, PDAP1, NUP205,
CHMP2A, BRF2, CIAO2B, TERF2, PPP1R15B, RRN3, CIAO1, TOMM40, CINP, HNRNPH1, NEDD8, FMC1-LUC7L2, PSMC3, U2AF1, RAE1, EIF2B3, EIF3A, LSM8, POLR1B, SRRM1, NOL9, BORA, METTL16, HSPA5, SNW1,
RBM39, RPS17, NFE2L2, GINS1, SF3A2, INTS4, MED17, EMC3, MPHOSPH10, RPL37A, SGO1, KIN, POLR1E, DDX24, COPE, AFG2A, UTP20, PTPA, PRMT5, RPL15, CENPK, MCM4, RPSA, WDR48, SENP6,
HNRNPM, TUBGCP6, RPS19, USPL1, SRP14, LONP1, PPP1R8, CHMP5, NSF, IMP4, NOP9, CFLAR, PHB1, SHQ1, XRN2, RRP12, DCTN6, BRD4, NUTF2, TRAPPC4, CCNA2, TUT1, IPO7, FZD5, ILF2,
ARMC7, SNRPD3, KTI12, NOB1, DCTN5, TBCB, MFAP1, CDCA5, SULT1E1, TOPBP1, IARS1, BUB1B, ILF3, RFC2, UXS1, GPN3, NAE1, DNM2, BRIX1, GTF2A2, SAP18, CEP43, U2SURP, RRP15, KAT8,
CSTF1, NOP10, SRP54, PPP4C, MAD2L2, NFYC, SF3B2, OR4F4, RUVBL2, CHCHD4, TAF1C, CSE1L, ISY1, RPL23A, CUL2, MTREX, SUGP1, PPP1R10, IPO11, ELP5, NSA2, CCNH, HAUS6, GRPEL1, ECD,
PDCD11, PRMT1, ZBTB11, CENPA, CLP1, COPS4, PGD, MIS18A, ELP1, CSNK2B, DDX27, CCDC86, NOC4L, DCLRE1B, DDX23, CACTIN, TAF8, NFS1, SPC25, RGPD6, PRPF6, IPO13, VPS41, AFG3L2, NDC1,
GEMIN6, DDX42, NUP88, LSM6, OSTC, GAPDH, UBE2I, UBR4, TRAPPC8, POLR1F, AK6, TPR, PPP2R1A, RNPS1, COPS3, CTNNBL1, PRPF40A, VPS33A, LSG1, RPS14, PRPF4, GPS1, THOC7, TPX2, RFT1,
TOMM22, DDX54, PSMC6, GMPS, TICRR, AURKA, BOP1, UBE2N, RSL1D1, POLD1, BARD1, PKMYT1, RPP14, TOP3A, CWC22, RRS1, INTS5, PPP1R11, WDR3, NUP133, ATR, BUD23, TMA16, HARS1, LSM3,
EIF6, FNTB, PPP6C, PPP2CA, PI4KA, SYF2, RPP40, INCENP, NHLRC2, AP2M1, RBBP8, GGPS1, ZNF830, RPS15, PWP2, INS, JAZF1, RABGGTA, SASS6, CPSF2, MAT2A, ZNF676, MTOR, UPF2, FOXD4,
URI1, TARDBP, MARS2, USP36, MED1, WDR7, HSPD1, KDM2A, RBM28, SUPV3L1, ELP6, VMP1, SF3A3, POLR1H, KRR1, SRCAP, METAP1, FAM86B1, PSMB2, CYCS, RPF1, NAPG, VPS13D, PHB2, RPS12,
ARGLU1, KIF23, CENPT, SMNDC1, EFL1, RMI1, PPP2R3C, TMEM258, CPSF3, HDAC3, CHAF1A, GNB1L, PLK4, WARS1, RBBP6, NMT1, SNRPC, HARS2, MCM7, IPO9, NRBP1, POLA2, PRPF3, ACTR1A, RPL26,
SPCS2, NCAPH2, RBM17, NSMCE3, XPO5, TRAIP, DPH3, POP1, PPAN, ACTR2, SETD2, NPLOC4, RBBP5, SMG5, DENR, SART1, NUDT4, AHCTF1, PWP1, PRRC2A, FBXO5, EIF3D, CCT8, MED6, DDOST,
RPP30, CTDP1, TICAM2, CARS1, RPA3, ALG14, AAMP, PCID2, MVK, LETM1, ACTR8, SETD1A, GTF2E1, ELP3, ROMO1, HAUS5, YEATS2, UQCRFS1, SRP72, NPIPA1, GTF2H4, RNMT, TLN1, EIF3B, IMP3,
THOC3, MRPS21, NUP35, SMN2, E2F6, ERCC2, THAP11, NAA50, THOC5, PPIH, H2AC20, EEF2KMT, KIF18A, SACM1L, DIS3, SEH1L, COPS8, UBAP1, TUBGCP4, ATP6V1C1, ATP6V1D, TEX10, PABPN1, DHX15, STRAP,
C19orf53, NRF1, EEF1A1, PIK3C3, MED18, EMC7, EIF5A, TAF7, CNIH4, BUD13, METTL14, IRS2, SART3, BRF1, TBCA, ANKRD20A2P, IARS2, MED26, E4F1, UBR5, MED19, TAMM41, EP400, NVL, SNIP1,
PPIA, PABPC1, SLC2A1, TAF5, PNN, PSMG2, ATP6V1E1, EXOSC3, EXOSC2, ATP5F1B, DHX36, MNAT1, ARIH1, PHF12, TTI2, CTPS1, COX17, ATF4, SERBP1, RBM19, SBNO1, EPRS1, NLE1, CCT2, ELL,
PRC1, ZMAT5, TMX2, COPZ1, NUP62, CDC37, RPL34, PSMC2, VMA22, SYMPK, RPAP2, RAD17, NUDC, RBM48, TTC1, RPLP1, USP5, SRSF11, MOCS3, NPEPPS, SMG6, HJURP, UQCRC2, NOP14, WDR5,
MVD, TELO2, IMPDH2, RPIA, NUP214, SGF29, NAA35, CYC1, MED9, DDX11, RPS2, DMAP1, BANP, CMPK1, PSMD1, EXOSC7, RIOK2, TAF1D, URM1, EWSR1, RHOQ, PARN, SKP2, ANAPC13, ZC3H8,
PSMB1, RTCB, HINFP, AP2S1, RAB6A, GET3, CHMP4B, RPF2, SNRNP40, EIF2B1, ZNF574, ESS2, UFD1, RTTN, CHORDC1, GRWD1, ANAPC1, KRAS, PTPN23, VPS18, CMTR1, MRGBP, VPS28, COG4, CDK11A,
NCAPD2, WDR1, CNOT9, CFL1, STX5, HECTD1, NOP16, RNF40, PPP1R12A, TKT, GARS1, CWF19L2, PLA2G10, UFM1, DDX21, DSN1, MMACHC, PPA1, ZBTB35, TRAPPC5, TSG101, LTV1, H2BC13, ACTR6, EIF4A3,
TSEN2, DNAAF10, BMS1, NUBP1, RBAK-RBAKDN, TYMS, KRTAP4-2, RANGAP1, NUCLEOLIN, NDUFS5, RARS2, TRIT1, CCDC174, PSMB7, NUP107, PPIL1, NUP153, BCL9L, TRAPPC11, COASY, RPAP3, MST1, TBCC, CIAPIN1, AGAP6,
MED28, TFIP11, SEC61G, SDAD1, MRPL33, RBM14, TSEN54, LSM5, ICE1, OIP5, NRDE2, SNRNP35, TARS2, RPS23, NOL7, SNF8, DET1, WDR55, RFC5, XRCC5, GINS4, MED22, RPS27, SPCS3, SCD,
ABHD13, RNF20, PPP4R2, CNOT1, RBMXL1, SON, CAP1, MAD2L1, MRPL4, PSMD11, UBA3, ATRIP, SUPT16H, SEM1, YJU2B, RIC1, CENPH, MRPL53, AKIRIN2, NPAT, RPL38, DR1, KRTAP5-7, RUMY2, EIF3I,
ALG1, 729574, USP7, ELOA3BP, EIF3F, SDHD, NOM1, PFN1, H2BC18, RIOK1, KANSL2, TMEM167A, PKM, SARNP, SLC25A3, MRPL12, ZNF253, GTF2H1, CTR9, KRABD5, EXOC1, WDHD1, IFITM3, UQCRC1, HAUS3,
RPL7L1, RCL1, MRPL39, ZNF468, SPDL1, SETDB1, MICOS10, TAF10, AQP7, EXOC4, RNF146, RBM42, RPN2, RTRAF, HMGCR, AHCY, DCTN3, WTAP, RAD51D, CEP192, TUBGCP5, EEF1B2, CDIPT, UBE2L3, ING3,
EIF4G2, CTU2, RPL36AL, GSTT2B, TAF2, NFRKB, POLR2F, EFR3A, ACTB, CDC42, ANAPC4, SUMO2, CDK6, SEC16A, LARS1, ZNHIT3, TERF1, SPRTN, DNAJC8, DHFR, UBA5, MED7, GLE1, PPIL4, OR4K1,
DDX18, PTAR1, OTOP1, UTP23, PNPT1, MRPL10, TTC4, UBA6, MRPL57, COX7C, ICE2, LENG8, UROD, SRSF1, CEBPZ, YEATS4, GFER, YPEL5, RPL17-C18orf32, SNRNP70, SDHB, UMPS, FEN1, LGR4, ACTR10,
TUBB8, ZNG1B, RPL30, NAPA, SNAP23, TSC22D2, RPTOR, NFYB, RFC4, H2AZ1, ABCE1, PIK3CA, NDUFAB1, MTRNR2L8, CCDC59, PLRG1, HAUS4, NAT10, AQR, GOLGA6A, EIF4E, RINT1, IL12RB2, MTPAP, PTCD3,
MCM3AP, ELAC2, INTS1, UBC, SEC63, NSMCE1, EIF2B2, RAB10, RAD51, TADA3, ZNF816-ZNF321P, MDM2, ASCC3, ATP5MF, NOTCH2NLA, MIS12, NOL8, HMGB1, METAP2, METTL3, ANKRD49, BCLAF1, PIK3R4, RPS19BP1, HIRA,
TOX4, LST1, MRPL38, MRTO4, PHAX, SKA1, MBTPS1, MMS19, EXOSC5, ADRM1, EXOC3, YY1, KLC2, COX15, CPSF6, NKAPD1, SURF6, DDX59, HLA-C, TSPYL5, USP17L5, CDC73, NUP98, MCMBP, VMA12,
ZBED11, THOC6, ABCF1, NBPF11, PABIR1, ZCRB1, MRPL49, TGS1, VPS51, GTF2E2, RPL28, TTK, BANF1, NELFA, TBCD, PPAT, TPRKB, NCAPH, BCAS2, UBA52, INTS7, ZC3H18, STIL, GOLGA8K, YBX1,
MSTO1, GCN1, FCGR1BP, PPIL2, ANKRD36, PARS2, ATIC, POLR3C, UBIAD1, KCMF1, ZNHIT6, STX18, MRPL55, SNRNP48, RNF19A, CENPX, ZRANB2, TPI1, RBBP4, TRPM7, SIN3A, WDR33, TBL3, RPS7, FAM25G,
FGF10, PAICS, PSMD12, MRPS23, ERCC3, ZFC3H1, ADAT3, DCTN2, TXNL4B, TTF2, RAB7A, TUBE1, FANCF, PSME1, NOL12, TMED2, MRPL14, GMPPB, RGP1, H2BC6, SRSF6, H3-3A, ANAPC5, LINC02875, RNF4,
FOXA1, EIF4G1, COQ4, ORC4, GGTLC2, H2BC4, GJA3, DHODH, PSMG1, BIRC6, LAMTOR4, SNUPN, NCKAP1, ZNG1E, FDXR, PELO, EIF2B4, UBE4B, ASNSD1, TRMT5, RPRD1B, NUP160, EIF3J, ZNG1C, EFTUD2,
MRPS11, TUBGCP3, SPDYE2, H2AC4, SRRT, DPM2, TRIM49C, OR11H1, POLR3D, YAE1, SUCO, EMC1, NPIPA5, TFAM, TPT1, PSMD2, GEMIN7, CDC26, OGDH, CFDP1, GABPA, TOE1, CRLS1, SRRM2, NUP54,
HMGCS1, ALG9, FNTA, BUB1, SPATA31A6, ISG20L2, SETD5, CHMP3, USP10, PES1, PPIE, SAP130, BCAR1, CRKL, PNKP, LINC03124, KIF2C, 10896, HYPK, ARGFX, MRPS7, RRP7A, MYO1H, SRPRB, XRCC3,
MEPCE, CCND3, SRP68, KCNE2, DNM1L, URB2, GMNN, PAF1, LOC7795, BAP1, GOSR2, PFDN5, CNOT2, ANAPC15, SUGT1, UNC50, CCT5, VIRMA, CDK4, GNL3, NUP85, RAB11A, NHP2, NBPF3, REV3L,
ABHD11, HSD17B12, HEMK2, PEDS1-UBE2V1, STON1-GTF2A1L, RNF8, SFSWAP, TIMM44, SINHCAF, NDUFB6, MAU2, NDOR1, EARS2, NUMA1, MTG2, USF2, PPP1R7, NAF1, MRPL18, VPS35, DDX5, CCT6A, HNRNPL, DDX52, COG1,
MZT1, RCC1L, SYNCRIP, WAC, TEDC2, ZNF236, DDX39B, IFITM2, MYBBP1A, RPS5, KNL1, CHTF8, HSF1, TMEM240, BRCA2, USP37, NELFE, USP8, MRPS16, PGS1, CHCHD1, SDHAF2, TAS2R10, CDC40, CEP135,
GEMIN4, COG2, EDC4, KMT2D, SLX9, PNO1, CEP131, COX6C, OR4F21, HNRNPU, GTF2F2, HAPLN2, NDUFB10, HGS, ZNF687, AATF, HSPA14, JMJD6, TOMM20, HSP90B1, RBIS, UQCRH, NDUFAF8, HAMP, EIF2B5,
DDX51, ELP2, TOP1, IGF1R, WDR83OS, MRPL45, OR7A10, UTP18, LRRC1, GBF1, CHMP7, TIPIN, MRPS5, PRKRA, ZWINT, BDP1, GLMN, POLD2, QRSL1, MEAF6, ATL2, HNF1B, GAR1, GLRX3, NAA20,
EIF4B, GRSF1, ALG1L1P, UQCC1, USE1, ATP6V1H, DVL1, CENPP, UTP11, SLC7A5, NPM1, OST4, ACIN1, SIGLEC14, SEC62, MRPS34, ADAT2, HUS1, DPH6, POTEG, SKP1, EIF1, BOLA2, ZNF559, NDUFS1,
EXOC2, DNAJC11, VARS2, LRRTM3, PTBP1, MCM6, PIGS, C9orf78, C3orf38, ZNF492, PTK2, BPTF, TFDP1, CEACAM6, COG8, ORC5, GRB2, LCE1C, LRPPRC, EAF1, ORC3, PEX11B, TAF1B, GOLGA6L6, RNF168,
STUB1, MRPS22, LRP5, TIMM13, DHX16, MED20, LRRC37A3, CCNB1, GNPDA2, DLG5, MRPL16, FARSA, DBF4, MAGOH, NDUFS3, ISCA2, CRYZ, H2BC14, ATP5F1C, HNRNPA2B1, ARFRP1, FAF2, FDX1, KIF14, MED10,
GET1, DAXX, PMVK, GTF2A1, MRPL41, PSMC1, UBQLN4, PREB, GTF2H2C, KRT8, MRPL13, FASTKD5, CDK2, TLCD1, ODR4, ADSS2, TTI1, TUBA1C, QRICH1, IHO1, RTF1, SRP9, MRPS35, SRPRA, COP1,
GFM1, LAMTOR3, HAPSTR1, EGLN3, KLF5, PALB2, TADA1, H2AC12, GTF3C5, FAM32A, HMGN2, PPP1CA, TMEM183A, FTSJ3, CS, GOLGA6L1, MRPL9, MRPL32, SMIM12, MARCKS, LSM4, DDX6, C1D, OR4N2, BRCA1,
GAK, TBCE, PRORP, NSUN6, ENO1, TMSB10, PPP1CB, CXXC1, UQCRQ, SKIC8, SDHC, CFD, FAIM, NDUFA11, AARS2, TMEM184A, METTL23, DNTTIP2, RAC1, POT1, ATP5PB, RANBP2, CHTOP, UTP25, OR7A17,
MRPS18B, CLASRP, ZBTB7A, VRK1, RBM33, EXOC5, RCOR1, RTF2, POLR3E, LPA, ZBTB17, DNAJA3, LIG4, HOXC10, LIMS1, ACOT12, UBE2H, WDR25, RABIF, TVP23C, NSRP1, PDPK1, TACC3, PFAS, ZNF207,
KRTAP4-7, TCERG1, HSPE1-MOB4, SMC5, CYP2A13, ARPC4, CSH2, WBP1, ORC1, NDUFA8, ZFR, CACNB3, MED29, STX4, COG6, NPIPB5, ANP32A, SRSF10, CSNK1A1, DDX46, MOK, USP1, COA7, YTHDC1, XYLT2,
NOPCHAP1, DAP3, RNASEH2C, PPHLN1, RHEB, CDC42SE1, MRPL43, MRPL34, DNAJA1, NXT1, PDCD6, MED21, GGNBP2, COPS2, DDX19A, SPTLC1, TP53RK, MRPL54, AP3B1, TRIP12, MEX3A, UBE2O, SNRPB2, LAMTOR2, HNRNPA0,
CEP85, PPP2R2A, EXOSC1, ARID1A, CBLN1, GTF3C1, EXOC8, NUP155, MRPL28, CTDSPL2, KRT10, FERMT2, C8orf88, MRPL2, DPF2, COX19, FSAF1, POP4, NFKB2, KBTBD2, LSM11, PET117, CCNK, SAMM50, OR5AS1,
DDX20, EPN3, NDUFA6, SOD2, RSRC2, RPL41, TEPSIN, RICTOR, AURKAIP1, THAP12, PSAT1, MUS81, FAM133B, ELOC, MRPL27, PRP4K, DDX1, TATDN3, SKA3, TMEM97, INTS8, ZW10, SARS2, UAP1, FPGS,
SNAPC4, MTR, NOP53, GTF2H3, GON4L, TFAP4, ZFP36L2, CD1D, MGA, COX5B, KAT5, NDE1, RPL29, C11orf65, CENPC, CLPS, TIMM23, CD2BP2, DNAJC13, GALP, SPDYE1, H2BC21, HSPA13, MRPL3, MANF,
SLC9B1, AAAS, UQCC2, PPME1, TSSK4, H2AX, VPS39, RRP1, ILK, DNM1, GTF3C6, CCNI, NDUFB8, HSPA8, H2AC13, KRTAP10-9, INO80, DOLPP1, SUDS3, EIF2S2, NOLC1, CRTC3, LTB4R2, OR5B3, RTEL1,
GCSH, PAGR1, PTTG1, MCRS1, YAP1, SRP19, CCP110, ZNF284, ANKRD11, C1orf74, SLC25A26, FRG2, CSDE1, ARHGAP11B, MRM2, MRPL51, GLRX5, UQCRB, SEPHS2, NDUFS2, CDKL2, MAX, NBPF15, ATP5F1D, SGCE,
UBE2V2, POLQ, PTPMT1, TANK, NDUFAF7, OR1D2, SCRT1, POLRMT, CTNNB1, OR4N4, OSBP, FH, IER3IP1, NAA25, KCNK13, GPX2, ATP5ME, POLE3, XRCC4, CRTC2, RBM18, BLTP2, INTS14, STRIP1, FAAP20,
DLD, KIDINS220, LENG1, MAPKAP1, CDH15, RNF14, PIGM, DICER1, INO80B, FGFR1OP2, CLK2, EIF2AK4, BACC1, CDCA3, CAND1, ANAPC10, NUCB1, PNISR, BRAT1

Cells: NCI-H2122 (Non-Small Cell Lung Cancer Cell Line)
Setup: Timecourse, 21 Days
Phenotype: cell proliferation
